POMGNT1
Homo sapiens, CM4AI KOLF21J CRISPRi Gene Perturbation Atlas, Harmonizome

Up-regulated genes (399):
SCRT1, ENTPD3, CCER2, HORMAD2, DIP2A, TFE3, AGBL1, FAS, CCNI2, PDCD1LG2, PROP1, ERICH3, FNDC8, SLC39A11, USP13, C6orf52, SLC30A2, EEF1AKMT3, ASB18, GAMT, AVPR1B, MMP20, SKAP1, GPR75, SMARCD2,
MOAP1, OLFML1, BCO2, THBD, CD6, MUC6, TTC4, ST18, TEX19, NRSN1, NUBP2, GAK, PHF24, ELP4, ZFAND2B, FLNB, MAEL, ZNF285, SETD2, CFLAR, BMP3, SEC23A, TMOD1, KIF12, IFIH1,
CPXM1, DCUN1D5, SIM1, RAB7B, TPPP3, TLCD3A, PDZRN4, CFAP53, UAP1L1, ZYX, CYP2J2, CFAP126, FGF22, CCK, SEL1L2, ITGB7, LIMD1, FAM228A, NAA50, MARCHF9, HBQ1, ANGPTL3, GOLGA8K, FRMPD2, LRRC51,
MSANTD1, CLNK, SMIM47, TCEA3, AK5, APOC4, USP37, MYCBPAP, OR2D2, ERV3-1-ZNF117, FGL2, LY6S, FPR3, SZT2, MYEOV, TUBB1, GSAP, LOC124906010, HRG, CHRNG, GSDMA, RSPH10B, TMEM255A, AIPL1, SFXN2,
RUMY3, SLC30A10, TP73, DCP2, PRDM7, PPP1R14C, APIP, CYP3A5, EFCAB8, RSPH1, ADAM29, CABLES1, ABCC3, SPEGNB, RFX1, C7orf78, CTRB1, PTGER2, SYNPO2L, PACSIN1, ADARB2, RABEP1, CHST5, NPPC, ADGRE3,
SERINC5, CCN3, PNKD, LY6H, AADACL4, SLC22A8, SHD, BCL6B, GOLM2, STK11IP, OC90, UBE4B, NRBF2, HTR4, AOC1, ACVRL1, NEK4, GBX1, MMS19, SPN, TLR2, SMIM31, EFHB, MKS1, TMEM229A,
C11orf71, MRPS35, DNAH2, TCF12, DIAPH2, SOWAHB, BBS1, TSSK3, EPOP, BTG4, GIT1, ZNF831, ANXA8, SLC26A8, TAFA1, SPATC1, CCL5, MCHR1, FUT6, LYNX1, LRRC37A3, TMEM196, COX6A2, ISX, LGALS2,
SPEF1, VPS37C, TMEM278, IRAG2, VASH2, DHRS2, KANTR, NLRP14, S100A1, WFDC8, DNAAF11, FNIP1, SMOC1, KCNK3, DND1, P2RY2, COXFA4L3, SLC39A4, GPR162, CNDP1, LKAAEAR1, PSEN1, SCARA5, CSMD3, SLX9,
RAD9B, UEVLD, OR2A1, NAP1L5, EXD1, SOSTDC1, GDF6, DCAF12, ZC3H12D, JUN, CNTN3, SPDYE2B, RAC2, RLN1, PCDHB11, ARSA, TAF9B, CD19, AMY2B, HHATL, OTOF, ARHGEF15, P2RY11, CIMAP1B, CCNJ,
POU4F1, CATSPER3, TRMT6, MYOZ2, FOXO6, SPAM1, SLC52A1, MLIP, TTC16, ATG9A, TMPRSS6, VWC2L, FSHR, IL4I1, GPRC6A, IL11RA, LINC02798, SLC47A2, TMPRSS7, CD52, SCNN1G, LHX6, FBXO48, IAPP, TIE1,
CCDC83, ETV3L, FHIT, CPSF2, MED17, TIPE3, AP4E1, PCDHB13, CNGB1, CATSPERD, BRDT, PTGER4, IRF4, NUP210, IL18, MYOM3, RGS11, PRCC, KCNJ11, TMC8, SPNS2, CCDC154, RNF111, PGLYRP1, CPLX4,
ZNF780A, ZSCAN20, ZNF501, SMS, NELL1, ERFL, CCR8, TNFRSF6B, MKLN1, TMEM86B, BHLHE41, MANSC4, NPIPA7, PCDHB14, NANOS3, SERPIND1, ZFP14, ZNF98, EDEM3, SPACA9, PITX1, ASGR2, NMUR1, CFAP210, SPATA16,
ROR1, TNFRSF18, GLRA3, AKR1C1, ARL9, C11orf16, AKNAD1, MIIP, SERPINB8, BLTP2, COL20A1, MIA, IL1A, HLA-DMB, DRD4, IBTK, MYL10, UNC13C, ARHGAP26, MCCC1, LOC112694756, CHRNB4, FUT3, PTPRB, CYTH2,
THEMIS, SCARF2, BCO1, ADAMTSL2, ZNF90, MYOCOS, DRC1, RGL3, OAT, INSR, KLK12, CFAP45, FAM24B, SC5D, FRMPD1, TRIM38, IL7, FAM186B, CD53, COX7A1, SLC36A3, TSSK6, SHOC1, EXOC3L4, SERTAD2,
SMIM45, PPP2R5E, ZSCAN22, AKAP6, OLFM3, RIIAD1, SPMIP8, KLB, ETV2, KMO, ACSS1, IDO2, ZNF225, POMC, RYR2, NR2E3, PDS5B, ELMO3, ADGRF5, NGEF, FCN3, EGFL6, DKK2, CRNKL1, BARX1,
KCNIP2, SLC5A7, PCDHA6, C6orf58, CAV1, VEGFD, RGS9BP, FER1L6, SCN4A, NHLRC1, GNAT2, DIRAS3, HEY1, ERG, MS4A12, NPIPB15, GMPR, TAPBPL, ART1, HS6ST1, ERI1, PRR18, ANKIB1, MFSD6L
